NCCRP1
Homo sapiens, CM4AI KOLF21J CRISPRi Gene Perturbation Atlas, Harmonizome

Up-regulated genes (245):
AADACL3, ABCB1, ABCG5, ACIN1, ADAMTS8, ADTRP, ALDH1A1, ALOX5AP, AP1M2, APBA2, APOC1, APOD, ARSA, ARSF, ASPA, ATOSA, B3GNT8, BACC1, BMP1, BSPH1, C15orf40, C1QL3, C2CD4A, C2orf66, C8G,
CAPN9, CCDC192, CCDC70, CCT4, CD14, CD226, CDHR5, CDK11B, CEACAM20, CELA2A, CENPA, CEP295NL, CEPT1, CFAP157, CHAT, CHRD, CIMAP1C, CLEC19A, CMTM2, CNTNAP4, COPS7A, CORT, COX7B2, COXFA4L3, CTAG2,
CXorf58, DCAF4L1, DCAF6, DDX39A, DENND2C, DNAH12, DNAJC5B, DSC1, EDDM3A, EDN3, ENPP6, ENTHD1, ENTPD3, EXOC1L, F11R, F2RL3, FAM228A, FAM240C, FAM43B, FAM9C, FCER1G, FCER2, FGD2, FGF10, FIMP1,
FOLR1, FOSB, FOXC1, FRG2C, FRMPD1, GABRA6, GALNTL6, GALR3, GARIN1A, GBA3, GBP4, GCSAML, GFRAL, GNG13, GOLGA6B, GP1BB, GPHA2, GPR101, GPR26, GRAP2, GRAPL, GRIA3, GRXCR2, GYS2, H3-5,
HAL, HBA2, HPCAL4, HSD17B13, HSPA1L, ICE2, IFNL4, IL18, IL22RA1, IL37, IL4, IMPG1, KCNA6, KCNN3, KCNV1, KLHDC1, KLHL33, KLHL35, KRT13, KRT222, LGALS12, LGI1, LRRC10B, LY6L, LYPD5,
LYRM9, MAGEB1, MALRD1, MAP4K1, MATN3, MBLAC1, MBOAT4, MED13, MEIG1, MLF1, MNX1, MPST, MR1, MRPL40, MRPS18A, MS4A1, MTMR11, MUC22, MUCL3, MYF6, MZB1, NKX2-6, NUTM2B, NXPE2, OLAH,
OOSP1, OR1I1, OR2A1, OR2J3, OR51I2, OR52E6, OTOR, PABPC1L2B, PDRG1, PFN2, PKHD1L1, PLA2G1B, PLCD1, PODN, PRDM1, PRDM13, PRDX5, PREB, PRR18, PSMC5, PTGER1, PYHIN1, RAD9B, RALBP1, RBMXL2,
RELN, RIPPLY2, RPP40, RRH, RSPRY1, SCG2, SCML4, SERINC2, SH2D4B, SHANK2, SIX2, SLC11A1, SLC22A8, SLC22A9, SLC24A4, SLC2A7, SLCO1C1, SMG8, SMTNL1, SNAI3, SNRNP35, SPACA3, SPI1, SPINT4, SRL,
STARD6, STING1, STK17A, STRAP, STRC, STX11, STX12, SULT6B1, TACR2, TAFA3, TBCA, TBX3, TFEB, TLR7, TMEM39B, TMPPE, TNFSF4, TPSB2, TPTE, TRANK1, TRIM50, TRPC7, TTC1, TTLL13, TXNDC8,
U2AF1, UBE2C, UBE2D4, UBE2V1, UCKL1, UFSP1, UGT1A6, USP50, VCX, VCX3A, VSIR, VTN, WDR87, XRRA1, ZC3H11A, ZMYND10, ZNF329, ZNF575, ZNF831, ZP2
